LJP006 HA1E 24H-OSI-027-1.11
Homo sapiens, Enrichr library LINCS L1000 Chem Pert

Set type: genes differentially expressed after treatment with a drug or compound
Resource: https://clue.io/

Up-regulated or higher (52):
- CRABP2 (cellular retinoic acid binding protein 2)
- CD1E (CD1e molecule)
- MFAP2 (microfibril associated protein 2)
- CXCL14 (C-X-C motif chemokine ligand 14)
- TICAM1 (TIR domain containing adaptor molecule 1)
- VCAN (versican)
- CDC42EP3 (CDC42 effector protein 3)
- ID4 (inhibitor of DNA binding 4)
- MAP7 (microtubule associated protein 7)
- IER5 (immediate early response 5)
- FBLN2 (fibulin 2)
- ITGB2 (integrin subunit beta 2)
- KRT7 (keratin 7)
- KRT17 (keratin 17)
- GALC (galactosylceramidase)
- FGR (FGR proto-oncogene, Src family tyrosine kinase)
- CST1 (cystatin SN)
- KAT6A (lysine acetyltransferase 6A)
- CNPY3 (canopy FGF signaling regulator 3)
- GABRP (gamma-aminobutyric acid type A receptor subunit pi)
- SOX9 (SRY-box transcription factor 9)
- TRDV3 (T cell receptor delta variable 3)
- XIST (X inactive specific transcript)
- FBN2 (fibrillin 2)
- DLC1 (DLC1 Rho GTPase activating protein)
- CHI3L1 (chitinase 3 like 1)
- MFAP5 (microfibril associated protein 5)
- NUP210 (nucleoporin 210)
- ENPP2 (ectonucleotide pyrophosphatase/phosphodiesterase 2)
- GRIA2 (glutamate ionotropic receptor AMPA type subunit 2)
- KCNN4 (potassium calcium-activated channel subfamily N member 4)
- TTC17 (tetratricopeptide repeat domain 17)
- GPR37 (G protein-coupled receptor 37)
- OXTR (oxytocin receptor)
- PODXL (podocalyxin like)
- GJA1 (gap junction protein alpha 1)
- LOC100272216
- SPRY2 (sprouty RTK signaling antagonist 2)
- GADD45B (growth arrest and DNA damage inducible beta)
- CRIP1 (cysteine rich protein 1)
- ALCAM (activated leukocyte cell adhesion molecule)
- MMP9 (matrix metallopeptidase 9)
- AHNAK2 (AHNAK nucleoprotein 2)
- DSP (desmoplakin)
- TRD (T cell receptor delta locus)
- ZNF91 (zinc finger protein 91)
- SLC25A6 (solute carrier family 25 member 6)
- GREM2 (gremlin 2, DAN family BMP antagonist)
- INHBA (inhibin subunit beta A)
- MAFF (MAF bZIP transcription factor F)
- NOP53 (NOP53 ribosome biogenesis factor)
- EFHD1 (EF-hand domain family member D1)

Down-regulated or lower (69):
TFRC PHGDH KCNJ16 IGFBP2 PFKP LRRC17 NAT1 JAG1 MARS1 TMT1A CXCL8 AKAP12 ALDOC INSIG1 IDH1 HMOX1 AK4 DLD PSPH C1QBP PIK3R1 DDIT4 ASNS TGFBR2 PGM1
BCHE DDX3Y ADGRG1 WT1 CSGALNACT1 PLS3 GPI CD58 CD9 DHCR24 NAMPT CCT2 PFKFB3 PGK1 ARG2 ME1 SPATS2L P4HA2 CYP4B1 PCP4 SLC35F2 FGFR4 BNIP3 IGHM VDAC1
SORD PLOD2 FAM162A PIR NQO1 CCL20 C7 IGFBP3 ACSL3 PDIA3 IRF4 IDI1 SCARB1 DBI HK2 SCD ELOVL6 TARS1 ATP1B3
